# tribenoside-3507

Organism: Homo sapiens
Source: Harmonizome dataset CMAP Signatures of Differentially Expressed Genes for Small Molecules
Set type: small molecule perturbation
Association: gene-small molecule associations by differential expression of gene following small molecule perturbation
Measurement: gene expression by microarray

Increased expression (99):
ACOX2, ADAM17, ADAM22, ADAMTS5, ADH1A, ALK, APOE, ART1, ATF3, AUTS2, BCAM, BGN, BIRC3, CACNB4, CD37, CDKN2A, CHAC1, CHI3L1, DCTN2, DDIT3, DDIT4, DDX60, DSC3, ELOA2, EML2,
ETV5, EXPH5, EYA3, FAM131A, FASLG, FN1, FUT6, FYB1, GNPTAB, GRB10, GSK3A, HABP2, HAMP, HEG1, IDS, IFIT1, IFNA17, IL11, IL1RAPL2, IL36RN, INHBE, ISG20L2, KCNG2, KCNS1, KIAA0485,
KRAS, KRT75, MAFF, MFGE8, MNMIP1, MTMR7, NEUROD1, NF2, NFATC3, NIN, NOL10, NUDT7, OAS1, OASL, OTOR, PLAU, POU2F2, PPP3R1, PTX3, RAB3IL1, RECQL5, RGS12, RND1, RNF208, RRH,
S100A8, S100A9, SLC1A4, SLC7A1, SLC7A11, SLIT1, SOX10, SP2, SRSF7, SVEP1, SYNE3, TAT, TFEB, TK2, TLR2, TNFAIP3, TNS2, TOP3B, TTLL4, VEGFA, VIPR2, WAS, ZNF287, ZNF783

Decreased expression (99):
- KCNN4 (potassium calcium-activated channel subfamily N member 4)
- GPATCH2L (G-patch domain containing 2 like)
- LIN7A (lin-7 cell polarity scaffold A)
- SIRT6 (sirtuin 6)
- GLCE (glucuronic acid epimerase)
- GINS4 (GINS complex subunit 4)
- LGALS3BP (galectin 3 binding protein)
- APOLD1 (apolipoprotein L domain containing 1)
- ITGA3 (integrin subunit alpha 3)
- H1-3 (H1.3 linker histone, cluster member)
- GTPBP6 (GTP binding protein 6)
- LIME1 (Lck interacting transmembrane adaptor 1)
- AGPAT3 (1-acylglycerol-3-phosphate O-acyltransferase 3)
- UBXN6 (UBX domain protein 6)
- P3H1 (prolyl 3-hydroxylase 1)
- CXCR2 (C-X-C motif chemokine receptor 2)
- SLC17A5 (solute carrier family 17 member 5)
- CYBA (cytochrome b-245 alpha chain)
- PPOX (protoporphyrinogen oxidase)
- ABHD14A (abhydrolase domain containing 14A)
- TRPM4 (transient receptor potential cation channel subfamily M member 4)
- ADGRG2 (adhesion G protein-coupled receptor G2)
- SLC9A1 (solute carrier family 9 member A1)
- IGFBP6 (insulin like growth factor binding protein 6)
- PROCR (protein C receptor)
- HOXC11 (homeobox C11)
- STXBP2 (syntaxin binding protein 2)
- CCDC85C (coiled-coil domain containing 85C)
- S100A4 (S100 calcium binding protein A4)
- PLD3 (phospholipase D family member 3)
- ZSCAN5A (zinc finger and SCAN domain containing 5A)
- TBX19 (T-box transcription factor 19)
- NPTX1 (neuronal pentraxin 1)
- HSD17B11 (hydroxysteroid 17-beta dehydrogenase 11)
- MMP9 (matrix metallopeptidase 9)
- ESRP2 (epithelial splicing regulatory protein 2)
- EHMT1 (euchromatic histone lysine methyltransferase 1)
- ZDHHC14 (zDHHC palmitoyltransferase 14)
- EVPL (envoplakin)
- MUL1 (mitochondrial E3 ubiquitin protein ligase 1)
- ENTPD7 (ectonucleoside triphosphate diphosphohydrolase 7)
- SCAI (suppressor of cancer cell invasion)
- EPHA2 (EPH receptor A2)
- C19orf73 (chromosome 19 open reading frame 73)
- SLC27A6 (solute carrier family 27 member 6)
- RLN1 (relaxin 1)
- TENT5C (terminal nucleotidyltransferase 5C)
- ARRB1 (arrestin beta 1)
- GCNT1 (glucosaminyl (N-acetyl) transferase 1)
- USB1 (U6 snRNA biogenesis phosphodiesterase 1)
- PIGL (phosphatidylinositol glycan anchor biosynthesis class L)
- MBTD1 (mbt domain containing 1)
- SRD5A3 (steroid 5 alpha-reductase 3)
- CEP131 (centrosomal protein 131)
- MITF (melanocyte inducing transcription factor)
- RAB4B (RAB4B, member RAS oncogene family)
- KCNS3 (potassium voltage-gated channel modifier subfamily S member 3)
- LMNB2 (lamin B2)
- ERCC6L (ERCC excision repair 6 like DNA helicase)
- FGF23 (fibroblast growth factor 23)
- STARD5 (StAR related lipid transfer domain containing 5)
- PRSS22 (serine protease 22)
- PLEKHA6 (pleckstrin homology domain containing A6)
- ZNF696 (zinc finger protein 696)
- ERI3 (ERI1 exoribonuclease family member 3)
- SLC20A2 (solute carrier family 20 member 2)
- BAHCC1 (BAH domain and coiled-coil containing 1)
- CLDN4 (claudin 4)
- GPX2 (glutathione peroxidase 2)
- MBIP (MAP3K12 binding inhibitory protein 1)
- GBP2 (guanylate binding protein 2)
- LYPD1 (LY6/PLAUR domain containing 1)
- MFSD11 (major facilitator superfamily domain containing 11)
- TOM1 (target of myb1 membrane trafficking protein)
- F3 (coagulation factor III, tissue factor)
- BMP4 (bone morphogenetic protein 4)
- FAAP24 (FA core complex associated protein 24)
- ADAM15 (ADAM metallopeptidase domain 15)
- CTSK (cathepsin K)
- IDI2-AS1 (IDI2 antisense RNA 1)
- ZNF652 (zinc finger protein 652)
- PDLIM2 (PDZ and LIM domain 2)
- EGLN3 (egl-9 family hypoxia inducible factor 3)
- ARHGEF16 (Rho guanine nucleotide exchange factor 16)
- DGCR11 (DiGeorge syndrome critical region gene 11)
- FBXL6 (F-box and leucine rich repeat protein 6)
- XYLT2 (xylosyltransferase 2)
- ROM1 (retinal outer segment membrane protein 1)
- KCTD20 (potassium channel tetramerization domain containing 20)
- C10orf95 (chromosome 10 open reading frame 95)
- PROS1 (protein S)
- ZNF668 (zinc finger protein 668)
- POU2F1 (POU class 2 homeobox 1)
- TCP10L3 (t-complex 10 like 3 (pseudogene))
- CAPN15 (calpain 15)
- EFNA3 (ephrin A3)
- TIMM50 (translocase of inner mitochondrial membrane 50)
- PC (pyruvate carboxylase)
- SLC22A4 (solute carrier family 22 member 4)
